Gene list: CPC004 HA1E 24H-chloroxine-10.0
Species: Homo sapiens
Database: Enrichr library LINCS L1000 Chem Pert
Set type: genes differentially expressed after treatment with a drug or compound
Resource: https://clue.io/

Up-regulated or higher (102):
KCND3 JUN CNR1 FZR1 DUSP1 ZWINT CHP2 GRID2 DGAT1 SNCA ZXDB KLHL9 ITGA7 SYK ACTL7B EZH2 ACTL7A CACNG4 PGGT1B UNC93B1 ANGPT2 CDH3 UBE2C AKR1B1 CEP76
TACC2 ADRA2A CALU ZSCAN32 CDHR1 CNPY3 ZWILCH CTBP2 OR7A5 GYS1 CAPG HNRNPAB OXSR1 HTR3A CENPS CIB2 CACNG5 VAPB ARID3B LMO4 NR0B2 HDAC6 CA4 TFPI C2CD5
COBL DHRS7 KIF2C APOF HNF4G ALG8 HDGFL3 AQP7 ADAMTS7 NPAS1 CEP83 ASRGL1 CDC40 RBM15B AAK1 APOE LDLRAP1 JPT2 ITPR2 CD244 SH3BP5 HAB1 PPP2R5D CCL25 DPM2
CDC42EP4 SMC1A CFH UTP14A DNASE1L2 ENDOU COL4A3 TLE6 SMNDC1 BCR DCAF10 UBQLN2 ANP32A CPA4 CASP1 EPHA3 WASHC3 FOXRED2 DENND1C ATP2B1 ASMT ADCYAP1 AMDHD2 ZXDC ABCA5
ALX3 HUS1

Down-regulated or lower (115):
- ATP6V1E1 (ATPase H+ transporting V1 subunit E1)
- PPIL2 (peptidylprolyl isomerase like 2)
- TRIM2 (tripartite motif containing 2)
- HEBP1 (heme binding protein 1)
- BCL7C (BAF chromatin remodeling complex subunit BCL7C)
- HLF (HLF transcription factor, PAR bZIP family member)
- DNMT1 (DNA methyltransferase 1)
- ANK1 (ankyrin 1)
- FLAD1 (flavin adenine dinucleotide synthetase 1)
- CD47 (CD47 molecule)
- SFRP1 (secreted frizzled related protein 1)
- EPRS1 (glutamyl-prolyl-tRNA synthetase 1)
- SLC75A1 (solute carrier family 75 member 1)
- CTAG2 (cancer/testis antigen 2)
- GTF2H3 (general transcription factor IIH subunit 3)
- NR4A3 (nuclear receptor subfamily 4 group A member 3)
- SPAG7 (sperm associated antigen 7)
- QTGAL (queuosine-tRNA galactosyltransferase)
- AP3D1 (adaptor related protein complex 3 subunit delta 1)
- ATP5MJ (ATP synthase membrane subunit j)
- CDK2 (cyclin dependent kinase 2)
- FOXO4 (forkhead box O4)
- HNRNPF (heterogeneous nuclear ribonucleoprotein F)
- CTDP1 (CTD phosphatase 1)
- CBFA2T2 (CBFA2/RUNX1 partner transcriptional co-repressor 2)
- JMJD7 (jumonji domain containing 7)
- NGRN (neugrin, neurite outgrowth associated)
- LINC00115 (long independently transcribed non-coding RNA 115)
- PMVK (phosphomevalonate kinase)
- CCND3 (cyclin D3)
- ATP6V1D (ATPase H+ transporting V1 subunit D)
- ARHGAP28 (Rho GTPase activating protein 28)
- MELK (maternal embryonic leucine zipper kinase)
- EIF3M (eukaryotic translation initiation factor 3 subunit M)
- CAD (carbamoyl-phosphate synthetase 2, aspartate transcarbamylase, and dihydroorotase)
- EP300 (EP300 lysine acetyltransferase)
- ETV5 (ETS variant transcription factor 5)
- NKAPD1 (NKAP domain containing 1)
- NOTCH1 (notch receptor 1)
- HLTF (helicase like transcription factor)
- GRN (granulin precursor)
- ADAMTS2 (ADAM metallopeptidase with thrombospondin type 1 motif 2)
- KCND2 (potassium voltage-gated channel subfamily D member 2)
- CASKIN2 (CASK interacting protein 2)
- CA12 (carbonic anhydrase 12)
- CCL11 (C-C motif chemokine ligand 11)
- ELAVL4 (ELAV like RNA binding protein 4)
- INKA2 (inka box actin regulator 2)
- KPLCE (KPRP N-terminal and LCE C-terminal like protein)
- GBE1 (1,4-alpha-glucan branching enzyme 1)
- CGREF1 (cell growth regulator with EF-hand domain 1)
- ETF1 (eukaryotic translation termination factor 1)
- ODR4 (odr-4 GPCR localization factor homolog)
- BIRC2 (baculoviral IAP repeat containing 2)
- NAXD (NAD(P)HX dehydratase)
- DNAJC9 (DnaJ heat shock protein family (Hsp40) member C9)
- CXCR3 (C-X-C motif chemokine receptor 3)
- ACAA2 (acetyl-CoA acyltransferase 2)
- DNAH3 (dynein axonemal heavy chain 3)
- DDX3X (DEAD-box helicase 3 X-linked)
- IL27RA (interleukin 27 receptor subunit alpha)
- GNG5 (G protein subunit gamma 5)
- TP53BP1 (tumor protein p53 binding protein 1)
- ERN1 (endoplasmic reticulum to nucleus signaling 1)
- COCH (cochlin)
- RECK (reversion inducing cysteine rich protein with kazal motifs)
- ERAL1 (Era like 12S mitochondrial rRNA chaperone 1)
- DCLK2 (doublecortin like kinase 2)
- CCL18 (C-C motif chemokine ligand 18)
- NUS1P3 (NUS1 pseudogene 3)
- ASIC2 (acid sensing ion channel subunit 2)
- PATZ1 (POZ/BTB and AT hook containing zinc finger 1)
- CD6 (CD6 molecule)
- MAPKAPK2 (MAPK activated protein kinase 2)
- ABCC3 (ATP binding cassette subfamily C member 3)
- CACYBP (calcyclin binding protein)
- CLTA (clathrin light chain A)
- ADAM17 (ADAM metallopeptidase domain 17)
- TCP11L1 (t-complex 11 like 1)
- C14orf93 (chromosome 14 open reading frame 93)
- CREBBP (CREB binding lysine acetyltransferase)
- COLGALT2 (collagen beta(1-O)galactosyltransferase 2)
- ASB8 (ankyrin repeat and SOCS box containing 8)
- CLEC7A (C-type lectin domain containing 7A)
- COPB2 (coat protein complex I subunit beta 2)
- DNAH6 (dynein axonemal heavy chain 6)
- EML3 (EMAP like 3)
- C22orf31 (chromosome 22 open reading frame 31)
- GRM1 (glutamate metabotropic receptor 1)
- KIFBP (kinesin family binding protein)
- VCL (vinculin)
- OXCT1 (3-oxoacid CoA-transferase 1)
- FAM135A (family with sequence similarity 135 member A)
- GALE (UDP-galactose-4-epimerase)
- GADD45B (growth arrest and DNA damage inducible beta)
- AKT1 (AKT serine/threonine kinase 1)
- NR3C1 (nuclear receptor subfamily 3 group C member 1)
- DRD1 (dopamine receptor D1)
- GAPDH (glyceraldehyde-3-phosphate dehydrogenase)
- POP4 (POP4 ribonuclease P/MRP subunit)
- RETREG2 (reticulophagy regulator family member 2)
- EGFL6 (EGF like domain multiple 6)
- CLPX (caseinolytic mitochondrial matrix peptidase chaperone subunit X)
- CENPC (centromere protein C)
- DOCK6 (dedicator of cytokinesis 6)
- DKK3 (dickkopf Wnt signaling pathway inhibitor 3)
- ZDHHC6 (zDHHC palmitoyltransferase 6)
- TENT4A (terminal nucleotidyltransferase 4A)
- RAP2A (RAP2A, member of RAS oncogene family)
- GMNN (geminin DNA replication inhibitor)
- XBP1 (X-box binding protein 1)
- BICD2 (BICD cargo adaptor 2)
- ADCK2 (aarF domain containing kinase 2)
- DENR (density regulated re-initiation and release factor)
- P4HA2 (prolyl 4-hydroxylase subunit alpha 2)
